BF-29-LU75_0.01uM
Homo sapiens, Harmonizome dataset NIBR DRUG-seq U2OS MoA Box Gene Expression Profiles

Dose=0.01uM, Voxelotor, Hemoglobin Subunit beta (Sickle Cell Anemia Variant) Polimerization Inhibitors targeting HBB (Novartis, 71602803)

Link: https://pubchem.ncbi.nlm.nih.gov/compound/71602803
Set type: drug perturbation
Association: gene-drug perturbation associations by differential expression of gene following drug perturbation
Measurement: gene expression by RNA-seq

Increased expression (15):
- LGALS3BP (galectin 3 binding protein)
- UBA1 (ubiquitin like modifier activating enzyme 1)
- ROMO1 (reactive oxygen species modulator 1)
- CORO1C (coronin 1C)
- NDUFA3 (NADH:ubiquinone oxidoreductase subunit A3)
- CALU (calumenin)
- POLR2L (RNA polymerase II, I and III subunit L)
- ZNF484 (zinc finger protein 484)
- DNAJA1 (DnaJ heat shock protein family (Hsp40) member A1)
- THOC6 (THO complex subunit 6)
- ZNF316 (zinc finger protein 316)
- ELOB (elongin B)
- COX6B1 (cytochrome c oxidase subunit 6B1)
- YAP1 (Yes1 associated transcriptional regulator)
- SESN2 (sestrin 2)

Decreased expression (77):
RNF34 PFN2 BRF2 CDC6 NME1-NME2 HNRNPA2B1 CYB561 MPV17 NDUFAB1 RAB2A FBXW2 BBC3 YRDC SYNGR3 GANAB RPL34 UQCRH RBM3 ARPP19 FSTL1 EIF4G2 SNX5 RSL24D1 COTL1 CFDP1
ZWINT RPL14 PRAME POLR3E EMC4 GFOD2 ACTL6A GNAS TSG101 EIF1 DHRS2 CTSC RPL12 UBE2K EIF3I ACTG1 TLNRD1 ITGAE MAGEA3 RPS17 KIF13A MAGEA6 BEX2 USP13 HPCAL1
CREBBP RPL3 BAG2 RPL10A JTB NAP1L1 EIF4B INIP MRFAP1 CHCHD2 GNPTAB MTCH1 MRPS14 MAGEA4 RPL4 EZHIP PCLAF MCL1 CYB5A CAPZA1 SLTM KLHL7 TBC1D20 XAGE1A RPL27A
GOLGA7 STMN1
